Organism: Homo sapiens
Source: Harmonizome dataset Tahoe Therapeutics Tahoe 100M Perturbation Atlas
Set type: drug perturbation
Association: gene-drug perturbation associations by differential expression of gene following drug perturbation
Measurement: gene expression by RNA-seq

Increased expression (100):
NAMPT, AKAP12, HIF1A, ITGA2, VIM, RICTOR, OGA, PTPN12, CXCL8, FAM13A, ZMYND8, ATP13A3, PDE4D, TFPI, RBMS3, USP34, ELL2, PRELID2, MT2A, PELI1, ESYT2, BZW1, DOCK5, TAF1D, CDCP1,
TPT1, LRRFIP1, GBE1, NAP1L1, ZFAND3, RPS12, FBXL13, B4GALT5, CNOT2, NPEPPS, APBB2, EFNA5, PRRC2C, BNIP3, NGLY1, KLF7, ITCH, RNF149, CTNND1, AGFG1, MINDY2, PTMA, RASA2, KLF6, RPL17-C18orf32,
NPC1, GPAT3, PPFIBP1, PPP2R2A, ANGPTL4, RPLP2, RPS3, ARHGAP5, YEATS2, PTP4A2, SBF2, SERPINB9, RPL23, ANXA5, EIF3B, SLC38A1, FLNB, UBA6, DHRS3, ZEB2, ROCK1, ELP2, BACE2, OFD1, UACA,
UBE2K, RAI1, DDIT4, IER3, ALCAM, SPRED1, SEPTIN2, ZNRF1, SERINC1, RIOK3, RNF145, CAB39, TMED2, TRPC4AP, MARS1, RAB27B, MIB1, RPS6KA3, TSPAN5, FNBP1, RPS8, C1GALT1, NFAT5, RAB8B, LUC7L3

Decreased expression (100):
GAPDH, HSP90B1, P4HB, FTH1, IGFBP3, FN1, NDRG1, EGR1, MYC, SOD2, LOX, PDIA3, TMSB10, MAP1B, CD44, EEF2, ZSWIM6, LOC112694756, ARIH1, ABL2, DDIT3, HSPA5, PCBP2, PHLDA1, ANKRD28,
YBX1, FOSB, FOS, GRB10, ITPR1, HNRNPC, POTEF, ERN1, CD55, FNDC3B, AADAC, ARF4, PKM, GLCCI1, NHS, LOC102724023, NTN4, NRG1, SEC31A, SCD, HDLBP, ENO2, JUN, NFKBIZ, H1-0,
MCL1, TGFB1, PFN1, IARS1, CDK2AP2, PRR16, GNB1, NCOA7, CSGALNACT1, DPYD, ATF7, ATP2B1, TAPBP, FTL, COPA, LDHA, BLZF1, SLC7A5, APLP2, INTS6, SERPINE1, C6orf62, MRPS6, EZR, GPATCH2L,
AHNAK, NOTCH2, GPC6, CANX, TENT5A, NFATC2, HNRNPA1, VCL, NLK, MBD6, GFPT2, WASF2, TNNC1, CDH13, MARCKS, EDIL3, SEMA3A, GLIS3, TMEM263, UBE2H, PPP1R15A, RPL28, RBPJ, CNOT1, VRK2

Gene list: Captopril_NCI-H1792
Captopril perturbation in NCI-H1792 cell line (Tahoe Therapeutics)
